BD-63-JC77_0.01uM
Homo sapiens, Harmonizome dataset NIBR DRUG-seq U2OS MoA Box Gene Expression Profiles

Dose=0.01uM, [3-(4-Bromo-2,6-difluoro-benzyloxy)4-carbamoyl-isothiazol-5-yl]-carbamic acid phenyl ester (Novartis, 54240056)

Link: https://pubchem.ncbi.nlm.nih.gov/compound/54240056
Set type: drug perturbation
Association: gene-drug perturbation associations by differential expression of gene following drug perturbation
Measurement: gene expression by RNA-seq

Increased expression (31):
- RPS14 (ribosomal protein S14)
- RPS16 (ribosomal protein S16)
- BUD31 (BUD31 spliceosome associated protein)
- NDUFB10 (NADH:ubiquinone oxidoreductase subunit B10)
- ROMO1 (reactive oxygen species modulator 1)
- UBC (ubiquitin C)
- RPL37A (ribosomal protein L37a)
- RPLP2 (ribosomal protein lateral stalk subunit P2)
- ECI1 (enoyl-CoA delta isomerase 1)
- RPL18A (ribosomal protein L18a)
- RPS3 (ribosomal protein S3)
- RPS18 (ribosomal protein S18)
- NR4A3 (nuclear receptor subfamily 4 group A member 3)
- RPL15 (ribosomal protein L15)
- PPDPF (pancreatic progenitor cell differentiation and proliferation factor)
- NDUFA11 (NADH:ubiquinone oxidoreductase subunit A11)
- RPS27 (ribosomal protein S27)
- RPS15 (ribosomal protein S15)
- UQCR11 (ubiquinol-cytochrome c reductase, complex III subunit XI)
- RPL38 (ribosomal protein L38)
- RPS7 (ribosomal protein S7)
- TIMP1 (TIMP metallopeptidase inhibitor 1)
- COX8A (cytochrome c oxidase subunit 8A)
- MLF2 (myeloid leukemia factor 2)
- RPLP1 (ribosomal protein lateral stalk subunit P1)
- FBXW5 (F-box and WD repeat domain containing 5)
- FAU (FAU ubiquitin like and ribosomal protein S30 fusion)
- POLR2H (RNA polymerase II, I and III subunit H)
- PCSK7 (proprotein convertase subtilisin/kexin type 7)
- S100A9 (S100 calcium binding protein A9)
- GUK1 (guanylate kinase 1)

Decreased expression (4):
AFTPH, CUTA, FEN1, DYNC1H1
